streptozocin-6098
Homo sapiens, Harmonizome dataset CMAP Signatures of Differentially Expressed Genes for Small Molecules

Set type: small molecule perturbation
Association: gene-small molecule associations by differential expression of gene following small molecule perturbation
Measurement: gene expression by microarray

Increased expression (99):
SCAND2P ACTC1 CCKAR PTPN7 TFAP2A ARHGAP33 DNASE1 SEMA4G DAAM2 CCDC40 IGFBP3 RHBG CLCA3P BST1 COL7A1 IPCEF1 SPINK5 DPP4 ZBTB18 GNA15 VIPR1 HP SEC14L2 PRKACA UBE3A
PRRG3 MAPK8 ADH1A PRB3 GNG7 P2RY1 HOXA10 MAP1A POPDC3 PDLIM3 CXCR4 CERS4 PCDH11Y ARR3 NAV3 ZNF154 SRPX2 CLCN6 FSTL1 CA5B POLDIP3 IBSP ARTN CCL19 PTGDS
ADD2 TNFSF10 ACE2 SUGCT CDK18 PLEK TJAP1 CDH6 C2 ZNF442 KIT SCN1A FEZ2 TIMP3 DAB2 RPS6KA6 TRIB2 ADCK2 PLXDC1 TFEB TTC38 GCNT2 HEYL KCNN1 SRCAP
EXPH5 AVPR1B LILRA6 NPPA KLHL3 CFHR2 MYF5 HS6ST1 ZSWIM1 BMP1 PRB1 BACH1 OR10C1 TCP11L1 CAMK1 SOX2 PCDHB6 BAAT MAN1C1 FBLN1 BIN1 BICDL1 AFDN R3HDM1

Decreased expression (94):
- WDR19 (WD repeat domain 19)
- TSC22D4 (TSC22 domain family member 4)
- KYAT1 (kynurenine aminotransferase 1)
- ZNF532 (zinc finger protein 532)
- IFT54 (intraflagellar transport 54)
- IQSEC2 (IQ motif and Sec7 domain ArfGEF 2)
- TMEM242 (transmembrane protein 242)
- PODXL2 (podocalyxin like 2)
- CBL (Cbl proto-oncogene)
- PPP1R14D (protein phosphatase 1 regulatory inhibitor subunit 14D)
- RAB40AL (RAB40A like)
- DNMT3A (DNA methyltransferase 3 alpha)
- USP20 (ubiquitin specific peptidase 20)
- SRD5A3 (steroid 5 alpha-reductase 3)
- TMLHE (trimethyllysine hydroxylase, epsilon)
- RPL10L (ribosomal protein L10 like)
- DRC9 (dynein regulatory complex subunit 9)
- MMP15 (matrix metallopeptidase 15)
- MCC (MCC regulator of Wnt signaling pathway)
- EGR3 (early growth response 3)
- ZNF571 (zinc finger protein 571)
- SPINK4 (serine peptidase inhibitor Kazal type 4)
- AUTS2 (activator of transcription and developmental regulator AUTS2)
- TRABD (TraB domain containing)
- MAP3K8 (mitogen-activated protein kinase kinase kinase 8)
- ITGA3 (integrin subunit alpha 3)
- CILK1 (ciliogenesis associated kinase 1)
- PLEKHM2 (pleckstrin homology and RUN domain containing M2)
- INO80D (INO80 complex subunit D)
- PDE6B (phosphodiesterase 6B)
- ERCC6 (ERCC excision repair 6, chromatin remodeling factor)
- MYLK (myosin light chain kinase)
- AFAP1 (actin filament associated protein 1)
- BMP15 (bone morphogenetic protein 15)
- GPRIN2 (G protein regulated inducer of neurite outgrowth 2)
- PARPBP (PARP1 binding protein)
- SEC61A2 (SEC61 translocon subunit alpha 2)
- USP19 (ubiquitin specific peptidase 19)
- HERC6 (HECT and RLD domain containing E3 ubiquitin protein ligase family member 6)
- IRF2BP1 (interferon regulatory factor 2 binding protein 1)
- UBQLN4 (ubiquilin 4)
- HS3ST3A1 (heparan sulfate-glucosamine 3-sulfotransferase 3A1)
- ADGRE5 (adhesion G protein-coupled receptor E5)
- H4C4 (H4 clustered histone 4)
- AGMAT (agmatinase (putative))
- KCTD7 (potassium channel tetramerization domain containing 7)
- RLN1 (relaxin 1)
- EDAR (ectodysplasin A receptor)
- C5AR2 (complement C5a receptor 2)
- CFAP45 (cilia and flagella associated protein 45)
- HAMP (hepcidin antimicrobial peptide)
- RAB40C (RAB40C, member RAS oncogene family)
- FMOD (fibromodulin)
- CBX8 (chromobox 8)
- TUBG2 (tubulin gamma 2)
- MVD (mevalonate diphosphate decarboxylase)
- SERPINA5 (serpin family A member 5)
- HERC5 (HECT and RLD domain containing E3 ubiquitin protein ligase 5)
- CNKSR1 (connector enhancer of kinase suppressor of Ras 1)
- SSBP3 (single stranded DNA binding protein 3)
- SPRYD7 (SPRY domain containing 7)
- LY6G6C (lymphocyte antigen 6 family member G6C)
- GAMT (guanidinoacetate N-methyltransferase)
- ZDHHC14 (zDHHC palmitoyltransferase 14)
- ELSPBP1 (epididymal sperm binding protein 1)
- DUSP9 (dual specificity phosphatase 9)
- ATAD5 (ATPase family AAA domain containing 5)
- TICAM1 (TIR domain containing adaptor molecule 1)
- TET3 (tet methylcytosine dioxygenase 3)
- CHML (CHM like Rab escort protein)
- CEACAM4 (CEA cell adhesion molecule 4)
- FGD1 (FYVE, RhoGEF and PH domain containing 1)
- CCZ1B (CCZ1B vacuolar protein trafficking and biogenesis associated)
- NDE1 (nudE neurodevelopment protein 1)
- TDRD1 (tudor domain containing 1)
- CEP97 (centrosomal protein 97)
- EFNA3 (ephrin A3)
- POM121 (POM121 transmembrane nucleoporin)
- ADGRG2 (adhesion G protein-coupled receptor G2)
- SIGLEC15 (sialic acid binding Ig like lectin 15)
- LMTK2 (lemur tail kinase 2)
- ITIH2 (inter-alpha-trypsin inhibitor heavy chain 2)
- METTL16 (methyltransferase 16, RNA N6-adenosine)
- SNAPC2 (small nuclear RNA activating complex polypeptide 2)
- PCDHA5 (protocadherin alpha 5)
- GABRR2 (gamma-aminobutyric acid type A receptor subunit rho2)
- PDK4 (pyruvate dehydrogenase kinase 4)
- CDKN2D (cyclin dependent kinase inhibitor 2D)
- GALK1 (galactokinase 1)
- KPNA5 (karyopherin subunit alpha 5)
- S100A9 (S100 calcium binding protein A9)
- LENEP (lens epithelial protein)
- CLCF1 (cardiotrophin like cytokine factor 1)
- IFNA14 (interferon alpha 14)
